# Oleic acid_SK-MEL-2

Organism: Homo sapiens
Source: Harmonizome dataset Tahoe Therapeutics Tahoe 100M Perturbation Atlas
Set type: drug perturbation
Association: gene-drug perturbation associations by differential expression of gene following drug perturbation
Measurement: gene expression by RNA-seq

Oleic acid perturbation in SK-MEL-2 cell line (Tahoe Therapeutics)

Increased expression (100):
FN1, FMN1, FNDC3B, IMMP2L, CHST11, HSP90AA1, SFTPA2, NRG3, LSAMP, PFKFB4, FRMD4A, DST, PLEC, IGFBP3, SPTBN1, SEPTIN9, TMTC2, ABTB2, RNF213, AKAP12, FMNL2, CCND1, FLNA, TOB2, SMAD3,
EHBP1, MSI2, ARHGEF11, SIPA1L1, LINGO2, SOX10, MAML3, CA8, SP100, BACE2, LPP, IGF1R, BMPR2, CDK6, INPP5F, ICAM1, CFAP20DC, RERE, CADM1, JMJD1C, PITPNC1, MDGA2, BHLHE40, SVIL, MAML2,
HDAC9, PTPRG, RBMS3, SOX6, PARP14, SOD2, ZMIZ1, IL1RAP, ASPH, STAT1, ATP1B3, MELTF, AGAP1, IFI44L, CUX1, FGGY, DENND1A, OSBPL10, LOC102724023, CABIN1, PAX3, HDAC4, RAPGEF6, FTH1, TAS2R14,
CD96, TIAM2, SNX14, CSNK1E, TMEM51, NRP2, ANKRD11, ATXN1, MTHFD1L, NEDD4L, EIF4G1, MMP14, IQCJ-SCHIP1, PRKCSH, PTK2, PIK3R3, EGLN1, EIF2AK2, BRIP1, TNIK, ARID1B, MBNL1, RRBP1, MACROD2, NR3C1

Decreased expression (100):
- VIM (vimentin)
- HSPA5 (heat shock protein family A (Hsp70) member 5)
- UBC (ubiquitin C)
- GAPDH (glyceraldehyde-3-phosphate dehydrogenase)
- RPS3 (ribosomal protein S3)
- TMSB10 (thymosin beta 10)
- MT2A (metallothionein 2A)
- RPS27A (ribosomal protein S27a)
- ENO1 (enolase 1)
- RPL23 (ribosomal protein L23)
- ANKRD1 (ankyrin repeat domain 1)
- PCBP2 (poly(rC) binding protein 2)
- TXNRD1 (thioredoxin reductase 1)
- HSP90B1 (heat shock protein 90 beta family member 1)
- CTNNA1 (catenin alpha 1)
- LDHA (lactate dehydrogenase A)
- RPLP1 (ribosomal protein lateral stalk subunit P1)
- TM4SF1 (transmembrane 4 L six family member 1)
- RPS12 (ribosomal protein S12)
- PABPC1 (poly(A) binding protein cytoplasmic 1)
- PTMA (prothymosin alpha)
- NPM1 (nucleophosmin 1)
- PGK1 (phosphoglycerate kinase 1)
- RPS21 (ribosomal protein S21)
- RPS13 (ribosomal protein S13)
- ACTG1 (actin gamma 1)
- POTEF (POTE ankyrin domain family member F)
- EIF1 (eukaryotic translation initiation factor 1)
- PKM (pyruvate kinase M1/2)
- ARL6IP1 (ARL6 interacting reticulophagy regulator 1)
- PPFIA1 (PPFI scaffold protein A1)
- RPL37A (ribosomal protein L37a)
- RPLP2 (ribosomal protein lateral stalk subunit P2)
- CD44 (CD44 molecule (IN blood group))
- RPS8 (ribosomal protein S8)
- CALU (calumenin)
- SLC38A1 (solute carrier family 38 member 1)
- RPL12 (ribosomal protein L12)
- GOLGA4 (golgin A4)
- CTNNB1 (catenin beta 1)
- CANX (calnexin)
- NUCKS1 (nuclear casein kinase and cyclin dependent kinase substrate 1)
- RPL36A (ribosomal protein L36a)
- FTL (ferritin light chain)
- TPM3 (tropomyosin 3)
- PDIA3 (protein disulfide isomerase family A member 3)
- PLOD2 (procollagen-lysine,2-oxoglutarate 5-dioxygenase 2)
- RPS23 (ribosomal protein S23)
- MCL1 (MCL1 apoptosis regulator, BCL2 family member)
- RPS29 (ribosomal protein S29)
- HSPA9 (heat shock protein family A (Hsp70) member 9)
- WSB1 (WD repeat and SOCS box containing 1)
- DNAJC5 (DnaJ heat shock protein family (Hsp40) member C5)
- NAP1L1 (nucleosome assembly protein 1 like 1)
- EIF4A1 (eukaryotic translation initiation factor 4A1)
- RPL5 (ribosomal protein L5)
- RPL15 (ribosomal protein L15)
- RPL31 (ribosomal protein L31)
- RPL34 (ribosomal protein L34)
- CSNK1A1 (casein kinase 1 alpha 1)
- HNRNPH1 (heterogeneous nuclear ribonucleoprotein H1)
- EMP1 (epithelial membrane protein 1)
- RBM39 (RNA binding motif protein 39)
- RTN4 (reticulon 4)
- RPL28 (ribosomal protein L28)
- GNAI3 (G protein subunit alpha i3)
- RACK1 (receptor for activated C kinase 1)
- RPL9 (ribosomal protein L9)
- VMP1 (vacuole membrane protein 1)
- ELL2 (elongation factor for RNA polymerase II 2)
- RHOA (ras homolog family member A)
- RPS24 (ribosomal protein S24)
- RPS19 (ribosomal protein S19)
- SET (SET nuclear proto-oncogene)
- SLC25A36 (solute carrier family 25 member 36)
- RPL4 (ribosomal protein L4)
- PCLO (piccolo presynaptic cytomatrix protein)
- PDCD6IP (programmed cell death 6 interacting protein)
- CAMTA1 (calmodulin binding transcription activator 1)
- CLIC4 (CLIC family member 4)
- GARS1 (glycyl-tRNA synthetase 1)
- RPL32 (ribosomal protein L32)
- RBM25 (RNA binding motif protein 25)
- DIAPH1 (diaphanous related formin 1)
- GBE1 (1,4-alpha-glucan branching enzyme 1)
- SCD (stearoyl-CoA desaturase)
- RPL36 (ribosomal protein L36)
- CALR (calreticulin)
- UBR4 (ubiquitin protein ligase E3 component n-recognin 4)
- CALM1 (calmodulin 1)
- IL1RAPL1 (interleukin 1 receptor accessory protein like 1)
- RPL8 (ribosomal protein L8)
- XPO1 (exportin 1)
- RPS6 (ribosomal protein S6)
- MTPN (myotrophin)
- NBAS (NBAS subunit of NRZ tethering complex)
- JUN (Jun proto-oncogene, AP-1 transcription factor subunit)
- LUC7L2 (LUC7 like 2, pre-mRNA splicing factor)
- PSMD14 (proteasome 26S subunit, non-ATPase 14)
- AKT3 (AKT serine/threonine kinase 3)
